Gene list: Stella Excessive Novo Oogenesis GSE78149 4
Species: Mus musculus
Database: Enrichr library RNAseq Automatic GEO Signatures Mouse
Study: GSE78149
Set type: genes differentially expressed between conditions of a GEO RNA-seq study

Up-regulated or higher (250):
1700013H16Rik, 2410024N13Rik, 2610318N02Rik, 4930578G10Rik, 4930579F01Rik, A430060F13Rik, AA543401, AA623943, Abca17, AC133103.5, AC140365.1, AC165294.3, Adcy2, Agmat, Ajap1, Alyreffm15, Alyreffm16, Alyreffm17, Alyreffm4, Amhr2, Apom, Atcay, B020004C17Rik, Bcl2l14, Btbd18,
Btbd35f11, Calcoco2, Capsl, Catsperz, Ccdc160, Ccnjl, Cd63, Cd74, Cdhr2, Cetn1, Chrna10, Creb5, Crxos, Cst6, Cst7, Ctag2l2, Ctsc, Cux2, Cwc22rt1, Cwc22rt2, Cwc22rt4, Cwc22rt5, Cwc22rt6, Cwc22rt7, Cxcl11,
Cyp2d41-ps, Ddx3y, Dkkl1, Dppa3, Eif1ad10, Eif1ad13, Eif1ad16, Eif1ad3, Eif1ad5, Eif1ad7, Eif1ad8, Eif2s3y, Elovl6, Eva1a, Exoc3l2, Fbxo15, Fcgr3, Flvcr2, Fthl17b, Fthl17d, Fv1, GM10720, Gm11517, Gm11544, Gm11546,
Gm11843, Gm12612, Gm12613, Gm12614, Gm12616, Gm12617, Gm12620, Gm12621, Gm12622, Gm12624, Gm12626, Gm12627, Gm12895, Gm12896, Gm13040, Gm13360, Gm13394, Gm13498, Gm15455, GM15662, Gm15739, Gm16270, Gm16345, Gm16367, Gm16478,
GM17374, GM17420, Gm18393, Gm21037, GM21293, Gm21542, GM21731, GM21915, Gm2223, Gm28438, Gm28645, Gm4204, Gm44487, Gm4799, Gm4850, Gm4971, Gm5117, Gm5335, Gm5435, Gm5541, Gm5542, Gm5543, Gm5612, Gm5852, Gm6189,
Gm6882, Gm773, Gm8032, Gm8545, Gm8701, Gm8723, Gm8862, Gm9, Gm9006, Gm9113, Gm9458, Gpr161, Grik4, Guca1a, Hba-a2, Hesx1, Hexb, HIST1H2AP, Hsd17b14, Ifi35, Igkv14-118-1, Igkv6-14, Ints6l, Kpna2rt, L1td1,
Lck, Lpar6, Lst1, Mageb6-ps, Mfap5, Mpl, mt-Atp8, Mt1, Mt2, Mtrnr2l7, Nefl, Nme2, Nxf7, Obox3, Obox3-ps2, Obox3-ps5, Obox4-ps26, Obox4-ps29, Obox6, Obox8, P2rx7, Papolb, Parp10, Pgk2, Plaat3,
Pnlip, Ppp1r2-ps7, Prame62, Pramel11, Pramel18, Pramel24, Pramel30, Pramel3a, Pramel3b, Pramel3c, Pramel3d, Pramel3e, Pramel43, Pramel7, Prps1, Pygm, Rab39a, Rbpj-ps3, Rfpl4b, Rgs11, Rinl, Rln1, RP23-402O17.1, RP24-147O12.1, Rpl3-ps1,
Rpl3l, Rpp25, Rps18-ps6, Scd1, Scg5, Sez6l, Slc19a3, Slc1a5, Slc25a20, Slc27a5, Slc34a2, Smtn, Spdye4b, Speer4e1, Spopfm1, Spopfm2, Spz1, Stac2, Tchh, Tcstv6b, Tdpoz1, Tdpoz2, Tdpoz3, Tdpoz5, Tdpoz7,
Tdpoz8, Tdpoz9, Tdpoz9-ps1, Tex101, Timd2, Tmem72, Tnfaip8l2, Tnfrsf22, Trim43a, Trim43b, Ubl5b, Ubl5c, Ubtfl1, Usp17lb, Usp9y, Wdr64, Xirp2, Zfp280c, Zfp30, Zfp352, Zfp353-ps, Zfp54, Zfp599, Zfy1, Zfy2

Down-regulated or lower (250):
Plat Atp5mf Ftdc2 Gm10146 Akr1a1 Jkamp Atp5f1e Tlcd2 Gm13167 Stx5a Commd1 Spc24 Clec16a Ndufa8 Ints12 Gm6863 Mrpl14 Dgcr6 Arpc1b Polr1has Fbxw26 Gm15452 Cenpm Igbp1 Intu
Drap1 Tspan3 Mrps22 Sod1 Fstl1 Zp3 Ndufs7 Cyb561d2 Zp2 Gm15427 Copb2 Thap7 Fzr1 Rbx1-ps H2ax Nudt16l1 Ergic3 Nlrp2 Glrx Sgf29 Rnaset2b Nudt9 Mbl2 Rpa1 Gm13461
Npm2 Fbxw13 Tacc3 Cage1 Trim27 Gm10288 Tuba4a Ldhb Arl2 Cd164l2 Usp30 Astl Pop5 Gm12671 Sdhd Ndufs5 Rpl31-ps8 Med17 Gm21244 Timm9 Speer5-ps1 Gm15542 Gins2 Gm10221 Acp1
Rps13-ps2 Uqcrq Cpsf4l Lamb1 Gm1866 Tmem245 Gm15500 Sil1 Gm10359 4930562C15Rik Oas1h Nlrp5 Miox Fgf8 Ndufb7 H1f8 Gadd45gip1 Tmem50a Hes6 Tuba1b Gja4 Srrd 1700067K01Rik Hsd17b8 Pam16l
Disp1 Elobl Cpeb1 Mrpl9 Pak2 Cox4i1 Slc30a3 Gdf9 Pfn1 Ooep Mrpl58 Znrd2 Gm10039 Cst3 Psma7 Cops5 Erhrt-ps Itm2b Lancl1 Ndufa10 Gm8741 Tex264 Pdzk1 Fbxw21 Tcn2
Rps6-ps4 Fbxw15 Oas1c Mapk1ip1 Mterf4 Nkd1 Exosc4 Llph-ps2 Rpl36a-ps2 Lsm4 Zp1 Sdhb Gm10231 Sars1 Tdrd1 Dnmt1 Cope Ckb Ubb-ps Lpcat1 H2bc4 Rpl5 Dmap1 Setd4 Xrcc5
AW822252 Khdc3 Ftdc1 Pabpn1l Edc4 Rpl37rt Surf1 Strada Zar1 Nlrp14 Akr7a5 Tdrd5 Pdlim7 Kat8 Gstt2 Myo5b Acer3 Nsf Pfdn1 Tle6 Uqcrc2 Prom1 Pdcd5 Mrpl35 Smim20
Gm8797 Noc4l Ccno Pdcd7 Gm4459 Ubc Cirbp Gtf2a1l Padi6 Fbxw16 Trim71 Ndufb4c Otub1 Mocos Mos Oas1e Ndufb4 Gtsf1 Dnajc11 Ndufv1 Fbxw20 Slc25a26 Gm12168 Bms1 Gm9791 Uqcr11
Tubb6 Asgr2 Cisd1 Elp2 Ndufc2 2310033P09Rik Cox7c Arrdc1 Mecr Mcoln1 Bin2 Lamp1 Cimip1 Uhrf1 Gdpd1 Psmb4 Cox16 Sipa1 AC125149.2 H2ac19 Use1 Mrgbp Med8 Txnip Gm14443
Cops3 Nudc Kdg4 Gm5776 Txndc5 Gm12918 Rufy1 Bloc1s1 Dbndd1 Chchd6 Dipk1b Gsta4 Noto Patl2 Cryl1 Ninj2 Cox7a2l Nobox Zfand2b Abcf3 Pdia6 Rpl10-ps1 Hint1 Mlx
